PPARA_KO_GDS2886_484_mouse_small intestine
Mus musculus (genes given as human orthologs), Harmonizome dataset GEO Signatures of Differentially Expressed Genes for Gene Perturbations

Study: GDS2886
Link: http://www.ncbi.nlm.nih.gov/geo/query/acc.cgi?acc=GDS2886
Set type: gene perturbation
Association: gene-gene associations by differential expression of gene A following perturbation of gene B
Measurement: gene expression by microarray

Increased expression (230):
ACOT9, ADAT2, ANAPC7, ANG, ANXA10, APC2, APOD, ARRB1, ARRDC4, ASCL1, ATF3, ATP5F1B, BABAM2, BAIAP2L1, BBX, BCKDHA, BCL2L15, BLNK, BMAL1, BMP7, BNIP2, BSN, CACNA1C, CACNB2, CASP4,
CASQ1, CDPF1, CENPT, CEP89, CHKA, CHRNA3, CLDN4, CLTA, COL5A3, COMT, COPB2, CPEB2, CRIP3, CRLF2, CTSE, CXCL10, CYB5R1, CYP21A2, DAO, DCAF5, DCX, DCXR, DDIT3, DENND2B, DERL2,
DIO1, DNAH1, DNASE2, DOHH, DPM1, DRG1, DUSP3, ECT2, EDN2, ELF3, EPHB6, EPX, ERAP1, EXT1, FAP, FGF19, FOXQ1, FTSJ1, GABRA6, GC, GCK, GDPD5, GKN1, GKN2, GLDC,
GLYCTK, GNPDA1, GPC4, GRPEL2, GSTM1, H2BC5, HBEGF, HMX2, HS1BP3, HSD17B2, IFI44, IFIT1B, IFIT2, IFIT3, IFRD1, IGF2BP1, IGF2BP3, IGHMBP2, IL18, IL38, ILF3, INO80E, INTS11, ISL1, ITPR1,
JMJD1C, JUN, KLHL22, KRT7, LAMA3, LBR, LHCGR, LIN37, LRP4, MAP3K6, MCCC1, MGAT4C, MICAL1, MPP1, MRPL11, MRPL52, MSL1, MST1R, MUC13, MUC5AC, MYO5B, MYZAP, NAT8B, NCKAP1, NDUFA2,
NEK3, NFE2, NIT1, NKAIN4, NPC1, NPFF, NPL, NSDHL, NSMCE4A, NUDC, NUDT5, OASL, OGFRL1, OR51B2, P4HB, PAF1, PAX8, PCBP1, PDLIM2, PFKFB1, PFKFB3, PGC, PHLDB2, PI16, PIGO,
PMFBP1, PMP22, POLR2B, PPFIBP2, PRDX6, PROKR1, PTRH1, PYGO2, QKI, RAB2B, RALGDS, RAMP1, RARA, RASL10A, RBM38, RDH16, RGS17, RGS4, RHOD, RPS27A, RSAD2, SAP30BP, SCML4, SDCBP2, SELENOM,
SELL, SERHL2, SERPINA3, SERPINE2, SERTAD1, SIMC1, SLC15A2, SLC22A1, SLC25A36, SLC25A5, SLC34A2, SLC35B3, SLC37A4, SLC39A11, SLC52A3, SLC60A1, SLC71A2, SPTSSB, ST6GALNAC1, ST8SIA2, STAT5B, STEAP4, STRC, SULT1C2, TAF1C,
TAMM41, TAX1BP1, TBX5, TCIRG1, TDRD1, TFF1, TFF2, THBS4, TM4SF20, TMCC3, TMEM11, TMEM140, TMEM150B, TMEM192, TMEM229B, TPRN, TREX2, TUFT1, TXNRD2, UBE2V1, UCHL1, UNC45A, USP18, UTP11, WASF1,
XPC, XRCC4, ZFAND2A, ZFP90, ZFYVE16

Decreased expression (248):
DECR2, METTL17, CXADR, GSDMC, CDH8, ABHD6, ISLR, JPH1, ACTG2, IGF2R, RPL11, ZNF706, GLUL, NIPSNAP2, ADGRD1, BCAM, SLC25A20, GSTM4, TNFRSF21, BBOX1, AQP7, GLO1, LSP1, CRYGD, GABRA1,
SLC22A5, SLC2A5, HMGN1, ETHE1, KIF3C, RNASE1, CPB1, TMEM45B, CYP2C9, SLC20A1, PNLIP, SCARB2, POR, SUSD2, TEF, PAX9, ZNF521, CDH5, PACRG, SULF2, FMO5, MIA2, PEX11A, ACAD11, TMPRSS2,
THBD, HSD17B4, USP9Y, GHITM, DLC1, CNN2, TAF6, LPIN1, RORB, CELA2A, ACTA2, CA4, SIAE, G6PD, HAUS4, ERBB4, NT5E, AQP3, GBA2, FNDC4, NUP160, TBCA, RYR3, NR5A2, SCARB1,
CACNG7, PANK3, MPO, RIOK1, ST3GAL4, GALNTL5, CDH23, CELA3B, ALOX5AP, ECI1, CELA1, IYD, GOT1, CPXM1, RETSAT, CD53, PCK2, ALDH3A2, LRRC14, CTRB2, KCTD12, MET, HSD17B11, CMC4, NMU,
NR4A3, USP2, POLR3D, DNAJC11, CNOT6, NVL, HOXA5, HADHB, PLCG1, RHBDL3, C2CD2L, SCD, MKNK1, RPL26, TRAK1, C1S, IKZF2, CD3G, DHRS4, COL6A2, OPN1SW, FASN, RORA, CIT, PAQR7,
ACADVL, KCNS1, IDO1, IFNGR2, HMGCS2, RBPMS, SPG11, KCNC3, SOX21, ALOX12B, WDR33, MED23, CD3D, PDK4, HOXA7, STING1, TRIO, ADIPOQ, TM6SF1, CLK4, DCP1A, SLC24A3, SOCS3, SLC27A2, CD302,
NR1D1, PNLIPRP1, RPL15, TNKS2, FGD4, KRT4, GATA4, GPX2, MLPH, PXMP4, SBDS, OSBPL1A, RNF123, RECK, ST6GALNAC5, TGIF2, PPARA, HLTF, FAM110A, HCK, RAB30, CSRP1, SLC47A1, MIEN1, PGM1,
AKR1B10, MAP3K2, KCNE5, GATAD2A, ARHGAP1, H3C15, PSMA7, SOD1, KLF9, TSEN34, NDEL1, ACOT8, MYLIP, SEMA4G, PMM1, PPME1, DBP, PRPSAP1, TMED6, CST7, CA1, ME1, BCAS3, RAC2, DCAF8,
SLC13A2, LPL, FANK1, EPHX1, BNIP3, MSR1, SOX4, PRKCI, PRKD1, HADHA, DEF8, CEL, LDLRAP1, RBL2, HSD17B3, LGR6, LCP1, CD48, RAPGEF3, TFAP2A, MIF, LAMB3, EGLN3, GOLIM4, ANO1,
PELI2, SYT2, PYGL, CPT1A, NR1D2, SLFN12L, FERMT3, FAM169A, LIPT2, UBD, TMEM101, SLC4A10, THRSP, CCL11, PALLD, AHI1, GABRR1, OGN, CCNE1, STK11IP, ECI2, PNLIPRP2, FAM3C
